Gene list: CPC006 CL34 6H-BRD-K04853698-10.0
Species: Homo sapiens
Database: Enrichr library LINCS L1000 Chem Pert
Set type: genes differentially expressed after treatment with a drug or compound
Resource: https://clue.io/

Up-regulated or higher (113):
DTNA, ATN1, ARID5B, ADAMTS7, APOE, CASP6, ATP2B1, ENDOU, PMP22, NOTCH1, PKP3, CLDN7, E2F3, CYP1A2, KANSL2, BMP10, JPT2, UBQLN2, APBA1, ANK2, EN1, TPI1, TBC1D1, KAT8, NABP1,
IL22RA1, PATJ, CALU, B9D2, ADRA1A, CDC40, NPRL2, GPR107, COCH, PLPBP, ARHGAP33, CD44, BHLHE40, GCAT, PEBP1, TCF12, ARHGAP28, HAX1, CYSLTR2, P4HA2, TRIM13, CHD8, AMDHD2, CCND2, IGSF9B,
NTRK2, MTCL1, NCR3, HIP1R, ADA, UTP14A, AQP1, LAP3, RARB, CARMIL1, ASIC2, HUS1, HBB, APOBEC3B, LOX, MAP2K2, NBR1, CA4, C1orf35, EI24, EMC7, ARHGAP35, KCNS3, MEIS3P1, IL16,
CFH, AURKA, CTRB2, PHKB, PPIL2, HEMK1, C1D, CAPG, CLDN15, ARG1, GRM5, ACAA2, AMACR, BAHCC1, APEH, ODAD2, PLEKHH3, FDFT1, OGFOD1, RAB3GAP2, ANKRD10, ARIH1, HAVCR1, ETV2, HDAC6,
SERPINA6, DPM2, ATP1A1, COPZ1, DTL, REEP5, CCL25, TAF1A, ATXN2L, KLK13, FAM149B1, ADCYAP1, PTMA

Down-regulated or lower (66):
BDH2, BCLAF1, STAT5B, EML3, ANKRD27, GPD2, FRMPD4, ELAVL4, NR0B1, HACD3, FLT1, CDC42, COX6A1, DEGS1, FLAD1, MACF1, ASPH, FOXI1, GNPDA1, FGA, DEPDC5, ABR, GAPDH, SINHCAF, TPI1,
DIAPH2-AS1, CLPP, CHD3, LPGAT1, NPRL3, CDC14A, ALPK3, ANO10, CLEC1B, ADRB3, EXTL1, CENPC, ALDH9A1, ATP6V1D, ALDOA, BMP1, CD320, ATP6V1A, GPX7, ADSS2, ARHGAP12, ACOX3, FKBP1A, ATP5PF, SLITRK2,
ELAVL1, CYP2E1, FLNA, NR0B2, CRY2, C14orf93, DNAJC9, GTSE1, NOP14-AS1, AP3S2, CCDC25, DCUN1D4, GFI1B, USP7, DDR2, CRYZ
